# Hif1a Heart conditional Knockout GSE61209

Organism: Mus musculus
Source: Enrichr library RNA-Seq Disease Gene and Drug Signatures from GEO
Set type: genes differentially expressed between conditions of a GEO RNA-seq study
Resource: http://www.ncbi.nlm.nih.gov/geo/

Up-regulated or higher (499):
Ankrd1, Gm7536, Suclg1, Ndufa8, Got2, Gpx1, Psmb5, Rhoc, Mars1, Cs, Sdhb, Atp5mf, Idh3a, Rpl27-ps3, Fkbp4, Eno3, Gm15459, Picalm, Aldh1l2, Stip1, Tgm2, Rpl41, Rplp0, Ghitm, Yars1,
Rpl36a-ps2, Rpl17, Tmed2, Mlf2, Eif4b, Rpl11, Cox5a, mt-Nd4, Cox4i1, Rps27a, Rps16-ps2, Slc25a5, Hmga1, Gabarap, Rps13, Calm2, Hopx, Hspa5, Ndufb10, Maea, Eef1d, Gm9843, Rpl23, Aars1, Ftl1,
Banf1, Asns, Ptma, Cox6a1, Hif1a, Slc7a1, Atp5if1, Hspa9, Rps10, Hspb1, Hspa8, Cox7a2, Arhgef2, Lpl, Rps16, Prdx6, Nppa, Rpl30, Hnrnpa2b1, Dkk3, Ctnna1, Ubb, Rpl32, C1qbp, Ptges3,
Cox7c, Txlnb, Coxfa4, Atp5pd, Actg1, Hmga2, Gm10175, Atp5me, Nono, Mrpl42, Tpm3, Mthfd2, Kif1b, Etf1, Ndufb7, Ndufs2, Cct3, Phb2, Capza2, Calr, Hspb2, Cd63, Cfl1, GM15662, Rpl7,
Canx, Mdh1, Capza1, Ywhae, Phb1, Anxa6, Set, Tnnc1, Ccnd2, Chchd2, Rpl37a, Bex1, Ddx1, Uqcr11, Dld, Des, Ndufa12, Eif3h, Atp5f1a, Rpl27a, Fth1, Peg3, Hnrnpab, Eif3a, Elob,
Uqcrfs1, Eef1b2, Pcna, Dynll1, Rpl10a, Rpl10a-ps1, Atxn2l, Ndufa13, Rpl18a, Rpl28, Lrpprc, Ndufb8, Rcan1, Serp1, Atp1a1, Galnt2, Ndufb6, Tuba1a, Odc1, Rplp2, Rps3, Pdia3, Rps23-ps1, Mrfap1, Fabp3, Vdac3,
Sars1, Rps15a, Rrad, Ube2s, Pygm, Eif3e, Ranbp1, Serbp1, Atp5mc1, Kif5b, Manf, Atp1b1, Rpl39, mt-Nd2, mt-Nd5, Lonp1, Tpt1, Cops6, Iars1, Sumo2, Rps18, Clu, Pgam2, Rpl36al, Gm12191,
Eif2s3y, Gm28661, Akr1a1, Btf3, Lars1, Nebl, Rps4x, Cdc37, Gm12918, Rps7, Trib3, Bex4, Itga6, Arl5a, Rplp1, Hax1, Sub1, Mdh2, Rps6ka2, Gm4332, Rps29, Cdkn1c, Myl7, mt-Nd6, Mybpc3,
Dnaja2, Tpm1, Sec31a, Txn1, Hspa4, Rpl31-ps8, Cnbp, Cct4, Rpsa, Ndufv2, Nudc, Flnc, Rps6, Psmc3, Rpl10-ps3, Gyg1, Naa50, Psmb4, Dstn, Fkbp3, Eef1a1, Rpl35a, Ndufa9, Gpx4, Cap2,
Slc7a5, Cnn2, Cryab, Rpl9, Atp5f1c, Ppp1ca, Cdc34, Atf5, Rpl31, Cltc, Sdhc, Ndufb5, H3f3a, Ahsa1, Rps9, Rpl21, Rpl23a, Hmgb1, Atp5mc3, Psat1, Rps11, Gng5, Rps20, Cct7, Rps3a1,
Phgdh, Tcp1, Ctsd, Uqcrc2, Cct2, Uba3, Rpl37, Ndufb11, H2az1, Npm1, Myl3, Txn2, Rpl29, Gja1, Lrrc59, Nppb, Rpl34, Rps12-ps3, Gars1, Psmb6, Rps26, Ppp1cb, Cyc1, Fh1, Pdlim5,
Grip2, Prmt1, GM20390, Eif3d, Pabpc1, Ube2d3, Atp6v0c, Rps28, Atp5po, Rpl38, Rps17, mt-Atp8, Capzb, Samm50, Ywhag, Pcbp1, Erdr1x, Uqcrc1, Rps8, Abce1, Hbb-bh1, Pdhb, Herpud1, Eif5, Timm13,
Myl9, Immt, Tceal9, Ppp1r14c, Cox8a, Sod1, Cpt1b, Psmb1, Serpinh1, Hsp90b1, Igf2r, Ndufs6, Ran, Cox6b1, Sdha, Rpl28-ps1, Rps27, Rpl13a, Strap, Rpl36, Vasp, Rpl24, Nme2, Ndufb9, Idh3b,
Rpl4, Sdhd, Ddx3y, Slc25a4, Rpl19, Rpl22l1, Rps19, Bmp10, Cfl2, Rpl13, Cct8, Rps23, Gm8730, Uqcrq, Hyou1, Mdk, Snrpb, Rpl26, Atp5f1d, Rps24, Rpl7a, Rps21, Hsp90ab1, Ppp1r3c, Uqcr10,
Slc38a2, Xpot, Hapln1, Slc8a1, Etfa, Rpl14, Eif2s2, Ugp2, Hsp90aa1, Ipo7, Gm9794, Naca, Arf1, Igf2bp2, Tagln, Slc25a3, Rdx, Nucleolin, Ndufc2, Ndufs3, Ivns1abp, Dlat, Slc25a39, Tufm, Oaz1,
Pfn1, Hsph1, Rps14, Rpl8, Prkar1a, Gm10123, Tnni1, Eprs1, Nfe2l1, Cacybp, Anp32b, Ndufa10, Atp5pf, Myom1, Cd24a, Timm23, Atf4, Nars1, Rps5, Rps15, Hk1, Gm10053, Rack1, Shmt2, Got1,
Lars2, Eef1g, Hnrnpc, Aco2, Ctsl, Vdac2, Rps25, Cyb5r1, Mcrip2, Acta1, Mest, Ak1, Chchd3, Hmox1, Rpl3-ps1, Lamp1, Rab1a, Selenot, Rbbp7, Echs1, Ybx3, Cycs, Myh6, Psmb7, Rpl15,
Eif5a, St13, Ciao2b, Atp5f1b, Csrp3, Rab7, Hspd1, Prdx2, Tmsb10, Rpl18, Rps2, Uba1, Rps12, Ndufv1, Atp5mg, Ddit3, Cox5b, Srp54b, Actc1, Dnaja1, Slc3a2, Klhdc10, Pck2, Phf10, Myl12a,
Cited1, Hmgn1, Bex3, Eef2, Hint1, Popdc2, Cct5, Rpl6, Vim, Ybx1, Tmed7, Gm10275, Myl4, Hba-x, Acta2, Hspe1, Atp5pb, Thbs4, Ago2, mt-Nd3, Ndufab1, Serf2, Eif3c, Atp2a2, Gm10443,
Cox7a2l, Aldh18a1, Eif1, Ndufs7, Tpt1-ps3, Lsm4, Eif4ebp1, Pdia6, Cwc22, Uba52rt, Myl6, Rpl35, Gm15500, Rps6-ps4, Morf4l1, Chchd10, Cst3, Tars1, Sh3bgr, Pabpc4, Tomm20, Ndufa5, Rpl15-ps3

Down-regulated or lower (498):
Bltp1, 6820431F20Rik, Abca1, Abcc5, Abcc9, AC152063, Acat1, Adam19, Agl, Agrn, Ahnak, Ak4, Akap11, Akap12, Akap13, Akap9, Aldh1b1, Aldoa, Alkbh5, Alpk2, Anapc1, Ankzf1, Anln, Antxr2, Anxa2,
Aplnr, Arhgap18, Arhgap29, Arhgap35, Arhgef6, Arrdc3, Asph, Aspm, Atf7ip, Atp2b4, Atrx, Atxn7l3b, Azin1, Baz1b, Bcam, Bche, Bclaf1, Bicc1, Birc6, Bmpr1a, Bnip3, Bnip3l, Bsg, Btg1, Ca3,
Cald1, Calu, Capn6, Casd1, Casq1, Casq2, Cav1, Cavin1, Cavin2, Cbx5, Ccdc50, Ccna2, Ccser2, Cd34, Cd93, Cdh13, Cdh5, Cdk1, Cdon, Cenpe, Cenpf, Cfh, Chd2, Ckap5, Ckm,
Clasp1, Clcn5, Clec14a, Cnot1, Cnot6, Col14a1, Col16a1, Col1a1, Col1a2, Col3a1, Col4a1, Col4a2, Col4a5, Col4a6, Col5a1, Col5a2, Col6a1, Col6a6, Colec12, Cpd, Cpe, Cpq, Creb3l2, Csf1r, Csrp2,
Ctnnb1, Ctnnd1, Ctsb, Cxcl12, Nopchap1, D5Ertd579e, Dab2, Dag1, Dcaf8, Dchs1, Dcn, Ddc, Ddx17, Ddx39b, Ddx3x, Ddx5, Ddx6, Dennd5a, Dgkk, Dhx9, Dnajc10, Dock7, Dpp4, Dpysl3, Eef1a2,
Egln1, Ehd2, Eid1, Eif4a2, Eln, Emilin1, Emp1, Eno1, Eno1b, Ets1, Extl3, F13a1, Fam111a, Fam162a, Fam168b, Fbln2, Fbn1, Fbn2, Fhl2, Flna, Flrt2, Fn1, Fras1, Frem2, Fstl1,
Fus, Fyco1, Gab1, Galk1, Gapdh, Gask1b, Gbe1, Gja5, Glg1, Gm10052, Rps18-ps6, Rps18-ps5, Gm13394, Gm15387, GM20388, Gm20716, Gm21092, Gm21596, Gm28438, Gm29216, Gm2a, Capza1-ps1, Gm42927, Gm4735, Gm5537,
Rps7-ps3, Gm7336, Gm8113, Gnas, Gnl3l, Gpc1, Gpc3, Gprasp1, Grb10, Grhpr, Gsn, Gtf3c1, Gucy1a1, H1f0, H2ac25, H3f3b, Hba-a1, Hbb-bs, Hbb-bt, Hbb-y, Hcfc1, Hdlbp, Heg1, Herc1, Hey2,
Higd1a, Hjurp, Hk2, Hmcn1, Hmmr, Hnrnpa3, Hnrnpdl, Hnrnpk, Hnrnpu, Hprt1, Hspb7, Hspg2, Huwe1, Ide, Idh2, Igf2, Igfbp2, Igfbp3, Igfbp5, Ints6l, Ipo9, Iqgap1, Itga8, Itgb1, Itgb5,
Itm2a, Kcne1, Kctd12, Kdm2a, Kdm3a, Kdm5c, Kdr, Khdrbs1, Kif11, Klhl9, Kmt2e, Lama2, Lama4, Lama5, Lamb1, Lamb2, Lamc1, Lbh, Lclat1, Lcp1, Ldha, Lmnb1, Lmo7, Lmod2, Lox,
Loxl2, Lrp1, Lsp1, Lta4h, Ltbp1, Ltbp3, Ltbp4, Luc7l3, Lum, Macf1, Maged1, Maged2, Map2k1, Map3k20, Marcks, Mat2a, Matr3, Mb, Mbtps1, Mcam, Mcm6, Megf6, Mfap4, Mga, Mid1,
Mif, Mki67, Mlec, Mlf1, Mmp14, Mmp2, Mrc1, Msn, mt-Atp6, mt-Co1, mt-Co2, mt-Co3, mt-Cytb, mt-Nd1, mt-Nd4l, Mtus1, Mtus2, Myef2, Myh7, Myh7b, Myh9, Myl2, N4bp2, Narf, Nasp,
Nav1, Ncam1, Ncapd2, Ncoa4, Ndrg2, Nedd4, Nes, Nfib, Nid1, Nktr, Nrap, Nrep, Nrk, Nrp1, Nsd1, Nucks1, Nudcd3, Nudt4, Numa1, Nynrin, Obsl1, Oga, Ogt, Osbpl8, P4ha1,
Palld, Pakap, Pam, Parva, Pbx1, Pcdh18, Pcm1, Pcna-ps2, Pdgfra, Pdk1, Pdk3, Pds5b, Peg10, Pfkl, Pfkp, Pgam1, Pgam1-ps2, Pgk1, Pgm2, Phactr2, Gpi1, Pkia, Pkm, Plekha2, Pln,
Plod2, Plxnb2, Plxnd1, Pola1, Postn, Ppip5k2, Ppp1r12b, Ppp2r3a, Prdx4, Prelid1, Prkd3, Prpf4b, Prrc2c, Ptbp1, Ptgfrn, Ptn, Ptprd, Purb, Pxdn, Pygb, Pygl, Rab11fip5, Ranbp2, Raph1, Rbfox2,
Rbm20, Rbm39, Rbmx, Rev3l, Rfc1, Rif1, Rlf, Rnf145, Rnf207, RP23-74O12, RP24-560O24, Rpl34-ps1, Rps2-ps10, Rps6ka3, Rrm1, Rtn4, Ryr2, Sacs, Selenop, Sema6d, Sephs1, Serinc3, Setd5, Sf3b1, Sfpq,
Sfrp1, Slc16a3, Slc25a36, Slc2a1, Slc2a3, Slc30a9, Slfn9, Slmap, Smc1a, Smc2, Smc4, Smg1, Smtnl2, Smyd1, Son, Sorbs2, Spag9, Sparc, Sparcl1, Sphkap, Spint2, Spon2, Sptan1, Sptbn1, Srcap,
Srl, Srrm2, Srsf5, Srsf6, Sspn, Stab1, Strip2, Suclg2, Sulf1, Sulf2, Tagln2, Tardbp, Tbx20, Tcaf1, Tcf25, Tcf4, Thbs1, Thbs2, Tia1, Timp3, Tmem72, Tmpo, Tmsb4x, Tmx4, Tnks2,
Tnni2, Tnnt1, Tnnt2, Tns1, Tns3, Top2a, Top2b, Topbp1, Tpi1, Tpm3-rs7, Tpm4, Trdn, Trib2, Trip12, Tro, Trp53bp1, Trrap, Ttc3, Ttn, Tuba1b, Tuba1c, Tubb5, Tubb2b, Twsg1, Txnip,
U2surp, Ubc, Uhrf1, Usp22, Usp34, Usp47, Usp7, Usp9x, Vcam1, Vcan, Wdr26, Wdr82, Wnk1, Wsb1, Xpo1, Zc3h11a, Zfp704, Zim1, Zfp106, Zfp292, Zfp445, Zfp638, Zwint

Study: GSE61209
